ampyrone-2086
Homo sapiens, Harmonizome dataset CMAP Signatures of Differentially Expressed Genes for Small Molecules

Set type: small molecule perturbation
Association: gene-small molecule associations by differential expression of gene following small molecule perturbation
Measurement: gene expression by microarray

Increased expression (97):
- ABCA1 (ATP binding cassette subfamily A member 1)
- AGGF1 (angiogenic factor with G-patch and FHA domains 1)
- AKAP7 (A-kinase anchoring protein 7)
- AKR7A3 (aldo-keto reductase family 7 member A3)
- ALKBH4 (alkB homolog 4, lysine demethylase)
- ALPK1 (alpha kinase 1)
- APLP2 (amyloid beta precursor like protein 2)
- ARMC8 (armadillo repeat containing 8)
- BAHCC1 (BAH domain and coiled-coil containing 1)
- BCORL1 (BCL6 corepressor like 1)
- C1orf105 (chromosome 1 open reading frame 105)
- CCL20 (C-C motif chemokine ligand 20)
- CD40 (CD40 molecule)
- CDKAL1 (CDKAL1 threonylcarbamoyladenosine tRNA methylthiotransferase)
- CDKN1C (cyclin dependent kinase inhibitor 1C)
- CLSPN (claspin)
- CLTCL1 (clathrin heavy chain like 1)
- CPNE7 (copine 7)
- CPT2 (carnitine palmitoyltransferase 2)
- DBT (dihydrolipoamide branched chain transacylase E2)
- DEPP1 (DEPP autophagy regulator 1)
- DHX34 (DExH-box helicase 34)
- DMAC2L (distal membrane arm assembly component 2 like)
- DSC2 (desmocollin 2)
- EN2 (engrailed homeobox 2)
- ERN2 (endoplasmic reticulum to nucleus signaling 2)
- FAM120C (family with sequence similarity 120 member C)
- FBXO21 (F-box protein 21)
- FCMR (Fc mu receptor)
- FLJ22184
- FOXO1 (forkhead box O1)
- FZD1 (frizzled class receptor 1)
- GPR137 (G protein-coupled receptor 137)
- HCFC1 (host cell factor C1)
- HOMER3 (homer scaffold protein 3)
- HSPA6 (heat shock protein family A (Hsp70) member 6)
- IFI44L (interferon induced protein 44 like)
- IFI6 (interferon alpha inducible protein 6)
- IGFBP5 (insulin like growth factor binding protein 5)
- IL27RA (interleukin 27 receptor subunit alpha)
- ITGB5 (integrin subunit beta 5)
- KCNJ8 (potassium inwardly rectifying channel subfamily J member 8)
- KCNMB4 (potassium calcium-activated channel subfamily M regulatory beta subunit 4)
- KDELR3 (KDEL endoplasmic reticulum protein retention receptor 3)
- KHDRBS1 (KH RNA binding domain containing, signal transduction associated 1)
- KRT17 (keratin 17)
- LPP (LIM domain containing preferred translocation partner in lipoma)
- LRRC40 (leucine rich repeat containing 40)
- MCCC2 (methylcrotonyl-CoA carboxylase subunit 2)
- MDFIC (MyoD family inhibitor domain containing)
- MED28 (mediator complex subunit 28)
- MRTFA (myocardin related transcription factor A)
- MUC1 (mucin 1, cell surface associated)
- MXD3 (MAX dimerization protein 3)
- MYO1D (myosin ID)
- MYRF (myelin regulatory factor)
- NAAA (N-acylethanolamine acid amidase)
- NCAPH2 (non-SMC condensin II complex subunit H2)
- NMT2 (N-myristoyltransferase 2)
- NR4A2 (nuclear receptor subfamily 4 group A member 2)
- PDCD6 (programmed cell death 6)
- PEX1 (peroxisomal biogenesis factor 1)
- PGPEP1 (pyroglutamyl-peptidase I)
- PHC1 (polyhomeotic homolog 1)
- PLEKHF1 (pleckstrin homology and FYVE domain containing 1)
- PPP1R9A (protein phosphatase 1 regulatory subunit 9A)
- PSD3 (pleckstrin and Sec7 domain containing 3)
- RAPGEF5 (Rap guanine nucleotide exchange factor 5)
- RIBC2 (RIB43A domain with coiled-coils 2)
- RPL13P5 (ribosomal protein L13 pseudogene 5)
- RPS6KB1 (ribosomal protein S6 kinase B1)
- RRAD (RRAD, Ras related glycolysis inhibitor and calcium channel regulator)
- SETD6 (SET domain containing 6, protein lysine methyltransferase)
- SH3TC1 (SH3 domain and tetratricopeptide repeats 1)
- SLC25A23 (solute carrier family 25 member 23)
- SMC1A (structural maintenance of chromosomes 1A)
- SMG1 (SMG1 nonsense mediated mRNA decay associated PI3K related kinase)
- SQSTM1 (sequestosome 1)
- SVEP1 (sushi, von Willebrand factor type A, EGF and pentraxin domain containing 1)
- TAF5L (TATA-box binding protein associated factor 5 like)
- TAOK1 (TAO kinase 1)
- TBC1D5 (TBC1 domain family member 5)
- TFAP4 (transcription factor AP-4)
- TGOLN2 (trans-golgi network protein 2)
- THBS3 (thrombospondin 3)
- TIAM1 (TIAM Rac1 associated GEF 1)
- TIMELESS (timeless circadian regulator)
- TLN2 (talin 2)
- TMEM40 (transmembrane protein 40)
- TMEM53 (transmembrane protein 53)
- TRPV1 (transient receptor potential cation channel subfamily V member 1)
- TTC39A (tetratricopeptide repeat domain 39A)
- ZFHX3 (zinc finger homeobox 3)
- ZMYM2 (zinc finger MYM-type containing 2)
- ZNF235 (zinc finger protein 235)
- ZNF669 (zinc finger protein 669)
- ZNF862 (zinc finger protein 862)

Decreased expression (100):
- PKD1L1-AS1 (PKD1L1 antisense RNA 1)
- TESK2 (testis associated actin remodelling kinase 2)
- P3H2 (prolyl 3-hydroxylase 2)
- USP19 (ubiquitin specific peptidase 19)
- PDGFRL (platelet derived growth factor receptor like)
- RAI2 (retinoic acid induced 2)
- TMEM120B (transmembrane protein 120B)
- GTPBP2 (GTP binding protein 2)
- BRIP1 (BRCA1 interacting DNA helicase 1)
- CNGB3 (cyclic nucleotide gated channel subunit beta 3)
- PTPRR (protein tyrosine phosphatase receptor type R)
- CACNG1 (calcium voltage-gated channel auxiliary subunit gamma 1)
- BMP15 (bone morphogenetic protein 15)
- GRAMD1C (GRAM domain containing 1C)
- LPAR6 (lysophosphatidic acid receptor 6)
- IGFLR1 (IGF like family receptor 1)
- GAREM1 (GRB2 associated regulator of MAPK1 subtype 1)
- SH3BGR (SH3 domain binding glutamate rich protein)
- SCYL2 (SCY1 like pseudokinase 2)
- HPS6 (HPS6 biogenesis of lysosomal organelles complex 2 subunit 3)
- CYP1A1 (cytochrome P450 family 1 subfamily A member 1)
- KCTD15 (potassium channel tetramerization domain containing 15)
- GLT8D2 (glycosyltransferase 8 domain containing 2)
- MOXD1 (monooxygenase DBH like 1)
- B3GNT2 (UDP-GlcNAc:betaGal beta-1,3-N-acetylglucosaminyltransferase 2)
- AGPAT3 (1-acylglycerol-3-phosphate O-acyltransferase 3)
- ACTR8 (actin related protein 8)
- ARF5 (ARF GTPase 5)
- ERCC5 (ERCC excision repair 5, endonuclease)
- ANKRA2 (ankyrin repeat family A member 2)
- PLSCR4 (phospholipid scramblase 4)
- SGPP1 (sphingosine-1-phosphate phosphatase 1)
- SCARA3 (scavenger receptor class A member 3)
- NDE1 (nudE neurodevelopment protein 1)
- GPR176 (G protein-coupled receptor 176)
- NT5C (5', 3'-nucleotidase, cytosolic)
- PPP3R1 (protein phosphatase 3 regulatory subunit B, alpha)
- BOLA1 (bolA family member 1)
- ABTB2 (ankyrin repeat and BTB domain containing 2)
- SYTL2 (synaptotagmin like 2)
- ARHGAP10 (Rho GTPase activating protein 10)
- NR1H3 (nuclear receptor subfamily 1 group H member 3)
- PSAT1 (phosphoserine aminotransferase 1)
- SLC46A3 (solute carrier family 46 member 3)
- MYLK (myosin light chain kinase)
- SPEG (striated muscle enriched protein kinase)
- DPH2 (diphthamide biosynthesis 2)
- ST3GAL5 (ST3 beta-galactoside alpha-2,3-sialyltransferase 5)
- SLC26A6 (solute carrier family 26 member 6)
- ZNF276 (zinc finger protein 276)
- H3C8 (H3 clustered histone 8)
- SLC43A1 (solute carrier family 43 member 1)
- UEVLD (UEV and lactate/malate dehyrogenase domains)
- RAB20 (RAB20, member RAS oncogene family)
- GUCY1A1 (guanylate cyclase 1 soluble subunit alpha 1)
- AKR1B1 (aldo-keto reductase family 1 member B)
- PIM2 (Pim-2 proto-oncogene, serine/threonine kinase)
- SYNE2 (spectrin repeat containing nuclear envelope protein 2)
- ZNF254 (zinc finger protein 254)
- SUZ12P1 (SUZ12 pseudogene 1)
- CD70 (CD70 molecule)
- C1orf56 (chromosome 1 open reading frame 56)
- IGBP1 (immunoglobulin binding protein 1)
- ALDH2 (aldehyde dehydrogenase 2 family member)
- EXOC5 (exocyst complex component 5)
- SIRT3 (sirtuin 3)
- FMO4 (flavin containing dimethylaniline monoxygenase 4)
- RHOC (ras homolog family member C)
- CCDC25 (coiled-coil domain containing 25)
- SDC3 (syndecan 3)
- POLM (DNA polymerase mu)
- ARRB2 (arrestin beta 2)
- CYP26B1 (cytochrome P450 family 26 subfamily B member 1)
- ZKSCAN3 (zinc finger with KRAB and SCAN domains 3)
- MKS1 (MKS transition zone complex subunit 1)
- ITPKC (inositol-trisphosphate 3-kinase C)
- TGS1 (trimethylguanosine synthase 1)
- SMA4
- FBXL7 (F-box and leucine rich repeat protein 7)
- FBXW12 (F-box and WD repeat domain containing 12)
- FICD (FIC domain protein adenylyltransferase)
- PAFAH1B2 (platelet activating factor acetylhydrolase 1b catalytic subunit 2)
- HSPB8 (heat shock protein family B (small) member 8)
- MAGEA3 (MAGE family member A3)
- FOXC1 (forkhead box C1)
- MAP4K2 (mitogen-activated protein kinase kinase kinase kinase 2)
- HOMER2 (homer scaffold protein 2)
- ZNF134 (zinc finger protein 134)
- STK16 (serine/threonine kinase 16)
- LY6G5C (lymphocyte antigen 6 family member G5C)
- GDAP1 (ganglioside induced differentiation associated protein 1)
- ANXA2P3 (annexin A2 pseudogene 3)
- PLCB3 (phospholipase C beta 3)
- NDRG4 (NDRG family member 4)
- H2BC11 (H2B clustered histone 11)
- WDR41 (WD repeat domain 41)
- MICAL1 (microtubule associated monooxygenase, calponin and LIM domain containing 1)
- CDK3 (cyclin dependent kinase 3)
- NUDT13 (nudix hydrolase 13)
- ATF7IP2 (activating transcription factor 7 interacting protein 2)
